Organism: Homo sapiens
Source: Enrichr library L1000 Kinase and GPCR Perturbations
Set type: genes differentially expressed after knockdown, knockout, mutation or overexpression of the named gene
Resource: https://clue.io/

Up-regulated or higher (300):
RGS12, OR7A10, TNPO3, MTF1, KANSL3, DELEC1, TMEM242, CAPN11, SETMAR, TXNRD1, VIPR2, AGRN, PPARD, QPCTL, DPP6, GIPR, PI15, SPHK2, NCOR2, NPAS3, FRMD1, H2BC11, SAFB, KSR1, USP27X,
CTRL, MOCS1, PHIP, DUSP21, BARX1, ZNF14, KCNA2, ZNF778, SPTBN5, ABCB9, PRDM10, ZNF324, PPP4R2, ZNF552, TMC7, DVL2, TRIO, CSPP1, TLL2, TAF6L, ZNF518A, RNF24, ANKS1B, NEUROG3, RPL5,
ZNF132, ZNF292, BCO1, N4BP2L2-IT2, PLEKHH3, GAD2, KCNMB3, LY6G6D, P2RY4, PPIA, NUP54, ESS2, BTNL2, MTMR10, KCNE2, URB1, MCF2, LIMK1, PNLIPRP1, RPS7, PKN2, TNFRSF13B, NUDT7, KMT2D, ZNF143,
RBM19, SIK2, GPATCH3, RNF111, ZNF254, DISC1, RPL13A, PPIL6, IL22, A4GNT, CHRNE, PLA2R1, DGCR11, AKAP8, ELOA2, CSF1, PRR14L, POU3F4, FKRP, PREX2, EHMT1, B3GALT5, KRT33B, PDE4A, ZNF3,
CBL, SLC49A3, DYM, TRPV5, LIMD1, CSDC2, BRSK2, ING3, ADPRH, C1orf159, CNPY2, CAPN10, HROB, FFAR3, SLC67A2, AQP6, CRYBA1, PKM, ELF2, SP3P, POU6F1, TAOK2, CEP15, RPL24, GFRA3,
SLC5A2, AGAP2, VPS50, USP5, PCDHGA9, VPS53, PCDHA2, SCUBE3, FNDC8, GABRQ, KIR2DS3, CRYBB3, ZIC4, CACNA1I, TRMT1L, CRH, PCDHGC3, CAMK4, MED27, EDA, BEGAIN, ALKBH4, KIFC3, RXFP3, FSCN2,
LRRC42, NLGN3, PBOV1, CACNA1E, NR2C2, ZNF407, RPL3, TSPY1, XIAP, USP46, RPL13, KLK14, LHCGR, HAPLN2, PHF3, PEX12, KCNAB3, NYX, ZNF500, ARHGAP6, C3orf36, G3BP1, CHAT, KIR2DS4, CDH20,
HSPA1L, NLE1, CCDC33, TMPRSS6, MIER2, HNRNPA1, BTBD18, AOC2, WARS2, DNAAF8, OVOL1, CNNM2, KRT37, ADRA1A, H2BC17, CHRNA6, GATB, DUX1, RCVRN, FBXW10B, STAU2, ZNF460, TAF4, TOP3A, SMG7-AS1,
RAB40AL, RPS3A, UBXN4, LINC01711, ZNF257, ZSCAN12, NCKIPSD, RNF8, PABPC1, LOC100129648, IFNW1, LOC100130354, BMPR1B, LFNG, TTC22, SLC25A6, PRRC2C, SLC18A3, CPNE7, STX6, MTF2, PEX5, GRSF1, UBE2W, RPL34,
TAS2R16, OAZ1, LPAL2, HTR1D, TMEM39A, ELOA, NHERF2, RPL28, C5AR2, APOL5, SLC38A7, RPS6, DENND2A, GJA5, KMT2A, KNL1, SHH, ZSWIM1, INS, GABPA, KIR3DS1, CNOT4, EFNA2, ASH1L, CDON,
OR3A3, EDRF1, SOCS1, EVA1B, KIR2DS1, OGFR, GRK1, LOC100131825, PDIA2, SNTB2, TAS2R7, DLGAP1, GPR173, SRPK2, ASIC2, RPL7, CCDC71, NADK, CEP43, KLHL20, OTUD4, HYDIN, LRRC23, SEMA7A, SFSWAP,
AVPI1, MTHFR, PRKAA2, LIM2, SNX29, IL13, DCLRE1C, OR10J1, RERGL, COQ7, VRK3, GRM7, KRTAP5-9, ATP6V1C1, NPBWR2, ADAM30, ANKMY1, HOXB8, UNC50, ZNF253, RPS16, SLC35A2, FAM182B, MOS, ZNF771

Down-regulated or lower (300):
ABCB6 ACAP1 ACSM1 ACTB ACTN3 ACTR5 ADAM5 ADAMTS7 ADARB1 ADCY2 ADGRV1 AMELX AMELY ANKEF1 ANKRD36BP2 AOC4P ARHGAP28 ART4 ATP1B4 BAIAP2L2 BNC1 BTF3P11 BZW2 C10orf95 CA1
CABP2 CABP5 CACNA1S CACNA2D1 CACNB1 CATR1 CAV3 CCDC144A CCDC30 CCR5 CEMP1 CENPE CEP295 CEP41 CER1 CHRNB3 CHRNB4 CNBP CNTN5 COLQ CRHR2 CRISP1 CRYBB2 CSNK1G1 CST8
CYB561 CYCS CYP2D6 CYP2W1 DCUN1D2 DGCR5 DIAPH3 DICER1 DKFZP434A062 DKFZP434C153 DOP1B DTNB E2F4 ECH1 EDA2R EDDM3A EFR3B ENDOU EPHA1 ERC1 F2RL3 FAM153A FAM66D FARP2 FBXL18
FETUB FGF23 GAS8-AS1 GCGR GCK GGA3 GH2 GHRHR GJA9 GNRHR GP6 GPATCH4 GPR12 GPR176 GRIN2A GRK6 GTPBP1 GVINP1 GYPE HCFC1 HEXA-AS1 HGC6.3 HIF1AN HIGD2A HMGB1
HOXA6 HR44 HS3ST3B1 HTR5A HTR7 HUNK ID2B IFNA16 IFNA2 IFNA5 IFNA6 IL12RB2 IL16 IL21 IL5RA IMPG2 KCNA10 KCNA4 KCNB2 KCNJ5 KLF8 KLHL35 KRT19P2 KRT35 KRT8
KRTAP4-7 KXD1 L3MBTL1 LDB3 LDHA LINC00588 LINC01558 LOC100130331 LOC100131510 LOC100505960 LOC100507284 LOC400084 LOC441204 LOC57399 LOC646934 LRTM1 LTB4R LZTS1 MAGEB4 MAML3 MASP1 MED25 MGC4859 MINAR1 MIP
MLL4 MRE11 MRTFA MS4A5 MYCNOS MYF5 MYL7 MYOD1 MYOM2 NCKAP1 NDST2 NEU3 NPVF NPY4R NPY6RP NR2E3 NT5M NUP88 OCLM OCRL ODAD2 OPN1SW OPRM1 OR10C1 OR2B2
OR2B6 OR2J2 OR2J3 OR7A17 OR7A5 PAPPA2 PARD6A PAX3 PCDH11Y PCDHB1 PCDHB8 PCIF1 PCYT1A PCYT1B PDC PDE12 PEX16 PGAP2 PLAA PLCB3 PLEKHA8P1 POLH POLR1F POU2F3 POU4F2
PPFIA3 PPIEL PPP1R3A PRAMEF10 PRKACA PRKG1 PRL PRY RAB3IL1 RAB7A RAD23B RALGAPB RAPSN RARS2 RASSF9 RBBP9 RFX3 RHD RIMS2 RMC1 RMND5B RNF167 ROBO3 RPGRIP1 RPS14
RPS6KA6 SAMD14 SAMD4B SCAND2P SCN11A SDK2 SEMA3D SGCD SHBG SIGLEC7 SIRT3 SIX5 SLC22A7 SLC25A30 SLC25A4 SLC39A9 SLC52A1 SMIM2 SNTG2 SOX14 SOX15 SPACA1 SPATA31F2P SPICE1 SPIN2A
SPINT3 SPN SPTLC3 SSX7 STRN SYCP1 SYT12 TAAR3P TAF1 TAS2R14 TAS2R4 TAS2R9 TBX6 TCAP TCP11L1 TDRKH TECTA TEX13A TLL1 TMEM156 TOX4 TP53AIP1 TP63 TPT1 TRD
TRGV5 TRIM10 TRPM1 TRPM3 TRPM6 TRPV6 TUB UNC93A USH2A VAMP7 VDAC1 VDR VHL WRNIP1 WSCD2 YWHAH-AS1 ZBED4 ZBP1 ZNF154 ZNF221 ZNF355P ZNF614 ZNF696 ZNF770 ZNF780B

Gene list: FGFR4 knockdown 96h MCF7
